# bendroflumethiazide-2555

Organism: Homo sapiens
Source: Harmonizome dataset CMAP Signatures of Differentially Expressed Genes for Small Molecules
Set type: small molecule perturbation
Association: gene-small molecule associations by differential expression of gene following small molecule perturbation
Measurement: gene expression by microarray

Increased expression (99):
- RTEL1 (regulator of telomere elongation helicase 1)
- ICOSLG (inducible T cell costimulator ligand)
- LARP7 (La ribonucleoprotein 7, transcriptional regulator)
- CUL4B (cullin 4B)
- CD59 (CD59 molecule (CD59 blood group))
- DNAJB12 (DnaJ heat shock protein family (Hsp40) member B12)
- LRP2 (LDL receptor related protein 2)
- MECOM (MDS1 and EVI1 complex locus)
- ATP6V0A1 (ATPase H+ transporting V0 subunit a1)
- BMP8B (bone morphogenetic protein 8b)
- LTBP2 (latent transforming growth factor beta binding protein 2)
- ELL2 (elongation factor for RNA polymerase II 2)
- MEFV (MEFV innate immunity regulator, pyrin)
- JPT2 (Jupiter microtubule associated homolog 2)
- SIM2 (SIM bHLH transcription factor 2)
- NECTIN2 (nectin cell adhesion molecule 2)
- ARHGAP1 (Rho GTPase activating protein 1)
- PARP3 (poly(ADP-ribose) polymerase family member 3)
- MMP3 (matrix metallopeptidase 3)
- ATP10A (ATPase phospholipid transporting 10A (putative))
- ADGRG2 (adhesion G protein-coupled receptor G2)
- LILRB2 (leukocyte immunoglobulin like receptor B2)
- TSBP1 (testis expressed basic protein 1)
- DCAF13 (DDB1 and CUL4 associated factor 13)
- TBX6 (T-box transcription factor 6)
- KIR2DL5A (killer cell immunoglobulin like receptor, two Ig domains and long cytoplasmic tail 5A)
- ENTPD3 (ectonucleoside triphosphate diphosphohydrolase 3)
- EZH1 (enhancer of zeste 1 polycomb repressive complex 2 subunit)
- LPAR1 (lysophosphatidic acid receptor 1)
- ZNRF4 (zinc and ring finger 4)
- ZNF492 (zinc finger protein 492)
- SERPINH1 (serpin family H member 1)
- SPTLC3 (serine palmitoyltransferase long chain base subunit 3)
- DDAH2 (DDAH family member 2, ADMA-independent)
- GUCA1A (guanylate cyclase activator 1A)
- KLHL18 (kelch like family member 18)
- ATP10B (ATPase phospholipid transporting 10B (putative))
- FUT6 (fucosyltransferase 6)
- SPSB1 (splA/ryanodine receptor domain and SOCS box containing 1)
- NRCAM (neuronal cell adhesion molecule)
- ARID4B (AT-rich interaction domain 4B)
- RPL10 (ribosomal protein L10)
- PLIN2 (perilipin 2)
- FGF5 (fibroblast growth factor 5)
- RIMS2 (regulating synaptic membrane exocytosis 2)
- OR2S2 (olfactory receptor family 2 subfamily S member 2)
- SLC11A1 (solute carrier family 11 member 1)
- ZMAT4 (zinc finger matrin-type 4)
- KEL (Kell metallo-endopeptidase (Kell blood group))
- RGS12 (regulator of G protein signaling 12)
- FRMD8 (FERM domain containing 8)
- CCDC181 (coiled-coil domain containing 181)
- REC8 (REC8 meiotic cohesin complex component)
- CLCA1 (chloride channel accessory 1)
- XIST (X inactive specific transcript)
- GK3 (glycerol kinase 3)
- CAMK4 (calcium/calmodulin dependent protein kinase IV)
- EXPH5 (exophilin 5)
- G3BP1 (G3BP stress granule assembly factor 1)
- TLN2 (talin 2)
- DUSP4 (dual specificity phosphatase 4)
- SULT4A1 (sulfotransferase family 4A member 1)
- BHMT2 (betaine--homocysteine S-methyltransferase 2)
- NFE2L3 (NFE2 like bZIP transcription factor 3)
- ETV7 (ETS variant transcription factor 7)
- CREBZF (CREB/ATF bZIP transcription factor)
- PKP4 (plakophilin 4)
- LRRC37BP1 (leucine rich repeat containing 37B pseudogene 1)
- ADD2 (adducin 2)
- KIDINS220 (kinase D interacting substrate 220)
- AMDHD2 (amidohydrolase domain containing 2)
- GPR15 (G protein-coupled receptor 15)
- PRKAR2A (protein kinase cAMP-dependent type II regulatory subunit alpha)
- STAB2 (stabilin 2)
- GPD2 (glycerol-3-phosphate dehydrogenase 2)
- NPC1 (NPC intracellular cholesterol transporter 1)
- SLAMF8 (SLAM family member 8)
- CNTNAP2 (contactin associated protein 2)
- CUX2 (cut like homeobox 2)
- SFTPB (surfactant protein B)
- MRC2 (mannose receptor C-type 2)
- LRP6 (LDL receptor related protein 6)
- HSF1 (heat shock transcription factor 1)
- TMCC2 (transmembrane and coiled-coil domain family 2)
- ZNF589 (zinc finger protein 589)
- ZNF362 (zinc finger protein 362)
- SPTB (spectrin beta, erythrocytic)
- SLC24A1 (solute carrier family 24 member 1)
- SLC22A14 (solute carrier family 22 member 14)
- KIF5C (kinesin family member 5C)
- PRLH (prolactin releasing hormone)
- INPP5J (inositol polyphosphate-5-phosphatase J)
- NUDT18 (nudix hydrolase 18)
- PAK5 (p21 (RAC1) activated kinase 5)
- CD52 (CD52 molecule)
- SSX3 (SSX family member 3)
- DUSP1 (dual specificity phosphatase 1)
- DDX28 (DEAD-box helicase 28)
- NCAPH2 (non-SMC condensin II complex subunit H2)

Decreased expression (99):
ABCC2 ACP6 AIRE ALKBH4 ANXA2P2 ARSB ASH1L ATG9A BAP1 C14orf93 C1orf159 C5 C5AR1 CD101 CD3D CDK20 CDON CFP CHML CHST8 CKB CNKSR2 COL9A2 CTSO CWF19L1
DOK3 DSE DSPP EEF1A2 ENO3 ERN2 EXD3 FBRS FGF6 FILIP1L FUT8 GABRB2 GNG3 GTF2IRD1 H2AC13 HSPA2 IFITM3 IGKV3-20 IRF7 ITGA2 KDM5C KLHL21 KLHL36 LINC00260 LOC100287590
MAP3K1 MAP3K20 MICA MINDY1 MRAS MRNIP NACA2 NCKAP1L NKX3-2 NPFFR1 NRGN PCBP4 PCDH12 PDE6C PIAS3 PIGL PJA1 PKD1L1-AS1 POM121 PPT2 PRR7 PTGIR RCBTB2 RIGI RNASEL
RNF19A RNF25 RPS6KA4 S1PR4 SERTAD3 SIGLEC9 SLC3A1 STAT5A STBD1 STX11 SULT1B1 TMEM212 TNFRSF8 TNNT1 TRAF2 TRAPPC14 TRIB2 TSC22D4 UPK3A USP5 ZBTB25 ZNF506 ZNF747 ZSCAN16
